Organism: Mus musculus
Source: Enrichr library RNAseq Automatic GEO Signatures Mouse
Set type: genes differentially expressed between conditions of a GEO RNA-seq study

Up-regulated or higher (250):
Pgs1, B430305J03Rik, Ccr2, Xdh, Il20rb, Mybl2, Zc3h14, Tomm20, Slc2a8, Serpina3f, Rab2a, Gars1, Tmpo, Sumf1, Khdrbs1, Wipi2, Tent2, Gm7332, Uqcrfs1, F7, Gns, Cnot11, Srd5a3, Rnf10, Dhrsx,
Rab24, Pde12, Eif3b, Slc25a25, Pkn2, Cdc34, Nenf, Nomo1, Atg16l1, Spsb1, Hnrnpu, Gtf3a, Srsf4, Usp1, C1qbp, Dek, Stt3b, Fam149a, Ube2j2, Ppp3r1, Zdhhc7, Rab5if, Ppp1ccb, Clint1, Tjp1,
Slc20a2, Glg1, Lrp10, Tomm70a, B3gnt2, Dbf4, Lrrc59, Gorasp2, Ppp1r2, Iars2, Tmed2, Alox5, Ccsap, Kansl2, Socs1, Ppp1r14b, Vac14, Mcoln1, Rnf115, Spaar, Dynlt5, Dis3, Eif5, Sys1, Plaa,
Asph, Cybb, Gm12168, Pabir1, Tm7sf3, Arrdc2, Opn3, Strn4, Hdac2, Atp6-ps, Gm5616, Ppp1cc, Rae1, Usp39, Asf1a, Lsm14a, Ostm1, Hspa4, Zcchc3, Ndfip1, Med30, Brf1, Dr1, Rab5a, Ncln,
Ctsz, Six1, Tmem160, Nsmce4a, Odc1, Trim27, Arl2bp, Pithd1, Rap1b, Setd6, Emilin2, Rab6a, Pi4k2b, Iscu, Abhd12, Guf1, Rbm17, Tmed2b, B4galt1, Akirin1, Get4, Slc35a3, MARC2, Gm14494, Gda, Slc25a16,
Zfp106, Bri3bp, Tomm40, Micu2, Nagpa, Sidt2, Sephs2, Pgls, Mri1, Gsr, H13, Xpo6, Stard7, Clic4, Ddx20, Ino80b, Mgat2, Dyrk3, Kcnk13, Gadd45g, Ccdc180, Frmpd1, Ero1a, Dnttip1, Plcl2,
Zbtb7a, Csnk1a1, Plekhf2, Ptp4a1, Scand1, Map2k2, Ccdc184, Sipa1, Fbxo9, Dnajc2, Atp13a1, Tent5a, Lrg1, Marchf5, Sh3glb1, Gm20431, Lonp1, Mcat, Ccr1, Rfk, Ppm1b, Fbxw8, Ctnnb1, Letm1, Tcf3,
Ndst2, Taf5l, Eif2b5, Efhd2, Polr2m, Hgsnat, Ap2a2, Ldha, Smarce1-ps1, Exoc5, Map3k6, Rragc, Ppif, Bag1, Trpc4ap, Zdhhc3, Rbfa, Cdk9, Mgat4b, Acbd6, Rev1, Gpatch3, Srsf6, Srrd, Asap1,
Mrps26, Mrps30, Tdg, Nploc4, Uri1, Tpm1, Sap30, Slc1a5, Ttc13, Fbxl6, Susd6, Ankrd54, Kctd5, Vapa, Hnrnpab, Nop9, Tmem123, Dgat2, Upk1a, Arf5, Ap3s1, Abhd17a, Atg3, Nsun2, Dcun1d5,
Ddi2, Malsu1, Ext2, Usp6nl, Eif3f, Sart1, Slc7a5, Uck2, Sdhaf1, Cactin, Tprg1l, Hmgb3, Pdk1, Fam89b, H2aj, Eif5a, Bloc1s4, Anp32b, Gspt1, Golph3, Rnf26, Strap, Klhdc2, Zfp821

Down-regulated or lower (250):
1700001J11Rik, Abcg3, AC149090.1, Acad12, Acrbp, Adam22, Adam5, Adamts12, Als2cl, Ano7, Anxa11, Ar, Arhgap6, Armc2, Armcx1, Armh4, Art4, Atat1, Atf7ip, Bace2, Bcam, Bcl9l, Bcorl1, Bdh2, Bex1,
Bmal1, Bmpr1a, Btc, Cbx6, Ccdc8, Cd200, Cfc1, Chst10, Cldn4, Cnr1, Cpxm1, Creb5, Ctso, Cyp26b1, Cyp2r1, D930048N14Rik, Dapp1, Dcaf12l1, Dcun1d3, Ddit4l, Ddx4, Cr2, Dguok, Dido1, Dixdc1,
Dok7, Dpy19l2, Dsc2, Dsg2, Ednra, Efna1, Elovl2, Enc1, Entpd2, Epha7, Fkbp14, Foxa3, Fryl, Fsd1l, FUT10, Fxyd1, Fyb2, Galm, Gask1a, Gbp11, Gjb5, Gli3, Gm11511, Gm14411, Gm16485,
Gm18190, Gm28455, Gm3636, Gm3696, Gm4631, Gm5124, Gm5134, Gm5141, Gm7019, Gm8206, Gnat2, Gprasp1, Gprasp2, Gria2, Grm1, Hdac11, Hnf4a, Hs1bp3, Hspb8, Ift172, Ift70a1, Ighv1-61, Ighv1-74, Ighv1-77, Ighv1-81,
Ighv3-5, Igip, Igsf9, Il21r, Inha, Invs, Itga9, Itsn1, Kcnd3, Kcnh2, Kif6, Kit, Klf12, Kmt2d, Laptm4a, Ldb2, Ldhb, Lekr1, Lmo7, Lrrc23, Lrtm2, Lurap1, Mageh1, Mapk12, Mcoln3,
Mex3a, Mga, Mlph, Mmp15, Mras, Mrc2, Mroh7, Mtus2, Mxra8, Myl10, Myog, Nat1, Ndn, Nes, Nlrp1b, Noxa1, Npas2, Nrg1, Nrk, Obsl1, Ocln, Olfm4, Osgin1, Panx2, Pde4dip,
Pgr, Phldb2, Pitx2, Plekhg6, Plscr2, Pomgnt2, Postn, Ppp1r26, Ppp2r2b, Prdm16, Prkaa2, Prmt2, Prrt2, Prss40, Ptges, Pgf, Ptn, Pygm, Rab2b, Rab5b, Rab6b, Rag2, Rai2, Rbbp9, Rbm4b,
Rbpjl, Rcbtb2, Rftn2, Rfx3, Rragb, Rsl1, Scube3, Serpinf1, Sfrp1, Shisa9, Slc13a2, Slc16a12, Slc16a13, Sncaip, Snrpn, Snx33, Sox8, Speg, Sspn, St8sia2, Stxbp4, Sytl4, Tcaf1, Tceal5, Tdrkh,
Thbs1, Thbs2, Tlcd5, Tmem121b, Tmem47, Tmie, Tmt1b, Tnfsf13, Tns2, Tpm2, Trim32, Trim34b, Tro, Trpc6, Tspan12, Tspan9, Tst, Ttc8, Ttll10, Txlnb, Vasn, Was, Wdr54, Wwtr1, Zc2hc1a,
Zfhx2, Zfp119a, Zfp128, Zfp133-ps, Zfp248, Zfp260, Zfp275, Zfp30, Zfp354a, Zfp354b, Zfp37, Zfp418, Zfp558, Zfp607b, Zfp612, Zfp712, Zfp719, Zfp93, Zfp964, Zfyve16, Zhx2, Zkscan4, Zmym6, Znrf3, Zscan18

Gene set: Cooperative Nras Transformation Mek GSE96758 4
Study: GSE96758
